Organism: Homo sapiens
Source: Harmonizome dataset LINCS L1000 CMAP Signatures of Differentially Expressed Genes for Small Molecules
Set type: small molecule perturbation
Association: gene-small molecule associations by differential expression of gene following small molecule perturbation
Measurement: gene expression by L1000 assay

Increased expression (55):
- 1060P11.3
- ABLIM1 (actin binding LIM protein 1)
- ADGRG6 (adhesion G protein-coupled receptor G6)
- AHR (aryl hydrocarbon receptor)
- ARHGEF2 (Rho/Rac guanine nucleotide exchange factor 2)
- ARHGEF40 (Rho guanine nucleotide exchange factor 40)
- BCL6 (BCL6 transcription repressor)
- CBS (cystathionine beta-synthase)
- CCNG2 (cyclin G2)
- CD55 (CD55 molecule (Cromer blood group))
- CHRDL1 (chordin like 1)
- DDIT3 (DNA damage inducible transcript 3)
- DDIT4 (DNA damage inducible transcript 4)
- DUSP5 (dual specificity phosphatase 5)
- F2RL1 (F2R like trypsin receptor 1)
- FHL2 (four and a half LIM domains 2)
- FOXO3 (forkhead box O3)
- GARS1 (glycyl-tRNA synthetase 1)
- GREB1 (growth regulating estrogen receptor binding 1)
- HERPUD1 (homocysteine inducible ER protein with ubiquitin like domain 1)
- HMGB2 (high mobility group box 2)
- HOPX (HOP homeobox)
- KLF6 (KLF transcription factor 6)
- MAFF (MAF bZIP transcription factor F)
- MCL1 (MCL1 apoptosis regulator, BCL2 family member)
- MPZL2 (myelin protein zero like 2)
- MYC (MYC proto-oncogene, bHLH transcription factor)
- NFIL3 (nuclear factor, interleukin 3 regulated)
- NFKBIA (NFKB inhibitor alpha)
- NIBAN1 (niban apoptosis regulator 1)
- NOTCH2NLA (notch 2 N-terminal like A)
- NRIP1 (nuclear receptor interacting protein 1)
- NUPR1 (nuclear protein 1, transcriptional regulator)
- PAPSS2 (3'-phosphoadenosine 5'-phosphosulfate synthase 2)
- PEG3 (paternally expressed 3)
- PHGDH (phosphoglycerate dehydrogenase)
- PHLDA1 (pleckstrin homology like domain family A member 1)
- PHLDA2 (pleckstrin homology like domain family A member 2)
- PIP5K1B (phosphatidylinositol-4-phosphate 5-kinase type 1 beta)
- PLAAT3 (phospholipase A and acyltransferase 3)
- PLK2 (polo like kinase 2)
- PMAIP1 (phorbol-12-myristate-13-acetate-induced protein 1)
- PROM1 (prominin 1)
- PSAP (prosaposin)
- PSPH (phosphoserine phosphatase)
- RHOQ (ras homolog family member Q)
- RND3 (Rho family GTPase 3)
- SERTAD2 (SERTA domain containing 2)
- SMAD3 (SMAD family member 3)
- TFRC (transferrin receptor)
- THBS2 (thrombospondin 2)
- TIPARP (TCDD inducible poly(ADP-ribose) polymerase)
- TM4SF1 (transmembrane 4 L six family member 1)
- TSC22D3 (TSC22 domain family member 3)
- TUSC3 (tumor suppressor candidate 3)

Decreased expression (17):
- ALOX5AP (arachidonate 5-lipoxygenase activating protein)
- ATF5 (activating transcription factor 5)
- AZU1 (azurocidin 1)
- CA12 (carbonic anhydrase 12)
- CGA (glycoprotein hormones, alpha polypeptide)
- CHCHD7 (coiled-coil-helix-coiled-coil-helix domain containing 7)
- COL5A1 (collagen type V alpha 1 chain)
- EFNB2 (ephrin B2)
- HP (haptoglobin)
- HSPA1A (heat shock protein family A (Hsp70) member 1A)
- IGFBP5 (insulin like growth factor binding protein 5)
- KCTD12 (potassium channel tetramerization domain containing 12)
- MSRB1 (methionine sulfoxide reductase B1)
- PDGFA (platelet derived growth factor subunit A)
- SLPI (secretory leukocyte peptidase inhibitor)
- SPINK1 (serine peptidase inhibitor Kazal type 1)
- TCN1 (transcobalamin 1)

Gene list: BRD-K59469039_-666_MCF7_6.0_h_10.0_um
